BRD-A68009927_-666_HEPG2_6.0_h_10.0_um
Homo sapiens, Harmonizome dataset LINCS L1000 CMAP Signatures of Differentially Expressed Genes for Small Molecules

Set type: small molecule perturbation
Association: gene-small molecule associations by differential expression of gene following small molecule perturbation
Measurement: gene expression by L1000 assay

Increased expression (97):
MAGEA6 SFTPB ST14 LAGE3 LYN TARBP1 UNC13B TUSC3 MLLT11 BNIP3L WFDC2 ADA2 PGGHG CD47 HACD2 EMP1 PSPH NBL1 CDC42 ENDOD1 GPM6A CETN2 SERPINA1 PON2 GATM
SERPINI1 PLS3 RUBCNL DHCR24 1060P11.3 PPT1 TLR4 PAPSS1 GNG10 ALOX5 CDKN2A CD99 DPYD SPINT1 PFKM SKAP2 S100A10 SERPINE2 FTO OAT ADIPOR1 CTSZ ALDH5A1 PSENEN ALCAM
AP2S1 RAB4A MAN1A1 MFSD1 LEF1 TPD52L1 TMEM47 ST6GALNAC5 MARCO POLR2E SORD ENO1 SLC34A2 MAP7 PPIC SLC39A8 MAGEA3 AP1S1 KCNS3 KCNJ2 NFKBIB CDH1 MPP1 IGFBP2 GUK1
QDPR NEBL SELENBP1 CHI3L2 CYBA ATP6AP1 BSG SPINT2 TGFBI ATP6V1A IFITM1 ASNS SFTPA2 PROS1 VAMP3 ADIRF PRDX2 SSBP2 CNR1 CHI3L1 RASA4 BLVRB

Decreased expression (89):
CHIC2, MCL1, CEBPZ, TSKU, RNF138, MARCKS, BLCAP, DDIT4, F2RL1, MYC, IER5, NFKBIA, XBP1, SMAD3, PROM1, JUNB, FASTKD5, STIL, ZFP36L2, HILPDA, BTG1, ABL1, CDKN1B, SLC5A3, CEBPB,
ARL4A, DUSP5, KLF4, CDC25A, IER3, NET1, CST7, SCGB2A1, TESC, NRIP1, NFIL3, ENC1, BASP1, SOX4, HSPA6, ID2, FOSL1, DNAJB1, MBNL2, KIF2A, BCL10, TSPYL5, CDKN1A, HES1, POLG2,
FOXJ3, S100P, MAFF, CCNA2, TIMM9, CD24, ZBED5, HSPH1, KIZ, PLK2, RHOF, PHLDA1, HSD17B2, DUSP6, CDCA4, PLAC8, TCN1, TFAP2A, HSPA2, PWP1, GOLGA8A, HSPA8, GABRP, AKR1B10, KYNU,
LIPT1, ADM, NUDT4, ARHGEF3, MATN2, CEBPA, WEE1, ADAMTS5, TLE1, RRAS2, OSER1, GNAS, IER2, JMJD6
